Fostamatinib (disodium hexahydrate)_C32
Homo sapiens, Harmonizome dataset Tahoe Therapeutics Tahoe 100M Perturbation Atlas

Fostamatinib (disodium hexahydrate) perturbation in C32 cell line (Tahoe Therapeutics)

Set type: drug perturbation
Association: gene-drug perturbation associations by differential expression of gene following drug perturbation
Measurement: gene expression by RNA-seq

Increased expression (100):
NAMPT HIF1A LEF1 EGLN1 CDC73 IFI16 UBR5 HIVEP3 SERPINE2 SPRED1 PLA2G4A CPEB2 ACSL3 KMT2E TMEM178B A2M PPFIBP1 BIRC2 AHR HELZ PTPN12 IL6ST EPS8 ZNF292 FN1
PRELID2 RNF145 TNNC1 ARRDC3 BTAF1 PXMP2 PJA2 NEK7 RAD21 IL1RAP RBM33 PI15 TNFRSF19 KDM3A ARL6IP1 FOXJ3 B4GALT5 LUC7L2 ZNF608 SUCO APP TANC1 GTF2I FBXO7 DYRK1A
PAN3 TOP2B CAMSAP2 CHIC2 NUP58 TNKS PPP1CB ATP13A3 CNOT4 KLHDC10 MRTFA ETNK1 KDM1A NCKAP1 RAD23B DICER1 EYA1 CHSY1 NPM1 VGLL4 ICAM1 MARCHF6 GPAT3 USP3 CAPRIN1
ITPR2 ETV6 STRN3 PGK1 DHX15 RICTOR LAMP2 SYNCRIP SERINC1 SLC2A3 MT1X H1-4 UCHL5 VAPA NFKBIZ RIPK4 CRYBG1 ARL15 UBA2 AFDN MED13L ZNF277 MAP4K5 PPP2CA MNAT1

Decreased expression (100):
GAPDH, VIM, HSP90B1, TMSB10, HSPA5, HLA-B, IGFBP3, NLGN1, IGFBP5, VGF, GPC6, NDRG1, IMMP2L, MAGI2, P4HB, GDF15, HILPDA, FTL, EGR1, PTMA, POLR2A, PABPC1, PTK2, CALD1, PDIA3,
SCD, CALR, RPL35A, S100A6, RPLP1, ENO1, RPS8, CUX1, RPL37A, ACTG1, PKM, ENO2, RPS6, CALU, TBC1D22A, PRKRIP1, TIMP3, PTCHD4, PITPNC1, VDAC1, NPAS2, AKAP12, ZSWIM6, DCBLD2, AKAP9,
HSP90AA1, TRIM2, GBE1, MAML3, ADM, RPS19, CTSD, POTEF, RPLP2, BACE2, KDM2A, ZMIZ1, TAGLN2, S100A9, SFTPA2, TIMP2, PARVB, PLOD1, MYO1E, MRPS6, CABIN1, MTHFD1L, TPT1, KTN1, APLP2,
TMTC2, RBPJ, RPS13, RPL31, PLIN2, KDM5B, PTPRM, KIRREL1, PTPRD, RPL9, TMEM158, TLE4, HSPG2, CD74, ATP1A4, PACSIN2, LGALS1, FUS, MDGA2, LDHA, LMNA, LOC112694756, HSPB1, IFITM3, IFI6
